Organism: Mus musculus
Source: Enrichr library HDSigDB Mouse 2021
Set type: gene signatures collected for Huntington's disease research
Resource: https://www.hdinhd.org/

Genes (104):
Slpi, Tmem223, Htra4, Timp1, Igfbp7, Tmem94, Grm1, Acta2, Srrm2, Mrps6, Vim, S100a9, Myl4, Slc25a22, Gng2, Lbh, Mybphl, Podn, Fstl1, Pglyrp1, Ly6d, Rgs7, Irgq, Uhrf1, Itgbl1,
Nppa, Zfp36, Il1b, Snai3, Scx, Smoc1, Triobp, Nupr1, Dct, Sart1, Adamts19, Fcmr, Col16a1, Cav1, Lgals3, Clec1b, Ltf, Ctsk, Cnksr3, Cxcl14, Slc1a4, Prrc2a, Myl7, Zfp91, Per2,
Bcat2, Angptl4, Stbd1, Ap3s1, Itga2b, Ccn4, C2, Aebp1, Angpt1, Map1b, Socs2, Nudt4, Mfap5, Rc3h2, Gpx3, Fxr2, Cd79b, Tgfb1i1, Wt1, Cirbp, Endod1, Olfml2b, Fgf12, Ddc, Mpig6b,
Stard10, Sulf1, Arhgap9, Gchfr, Fcrla, Bgn, Gja5, Dkk3, S100a8, Ltbp2, Akap1, Lcn2, Pls3, Ube2g1, Rbp1, Mlana, Adamts2, Treml1, Il33, Cmtm8, Kcnj3, Gucy1a1, Mcm5, Coq10b, Dync1h1,
Tpm2, Ucp3, Des, Junb

Gene list: HDACi 106 Changed Genes In Heart Of WT Mice GSE10745
Study: GSE10745
